Set: CPC013 MCF7 24H-BRD-K49861754-10.0
Species: Homo sapiens
Database: Enrichr library LINCS L1000 Chem Pert
Set type: genes differentially expressed after treatment with a drug or compound
Resource: https://clue.io/

Up-regulated or higher (112):
ADH5, ALMS1, MISP, ELP4, XK, ATP5MJ, ATXN1, RASA1, SMC1A, CLN5, TMEM230, PROS1, KBTBD11, NCK1, APOE, MRPL33, ARHGEF10, HLA-DRA, NRP2, APIP, CASP10, CALCRL, HESX1, FOXG1, EFCAB11,
BNC2, ASF1A, ALB, GNL3L, CCDC144A, C6orf62, ERGIC3, APEH, ALAS1, EFNB2, MPC2, EI24, BAIAP2, IGHM, ZZEF1, FRS2, ABCB6, KANSL1L, CCND2, ALDOB, GOLGA2, ZNF451, DNAH6, ACTL7A, FOXO4,
ESR1, CLN3, CARD10, ARHGEF17, AKR7A2, BBIP1, APBB2, APMAP, GHR, H2BC4, BTNL2, COPZ2, SYNGR3, CSTA, COL19A1, IL27RA, IRS4, FBXO24, TAF1A, CACNA1F, CST6, HEBP2, EPHA3, CALM1, EHD1,
DR1, HMGXB4, PTK2B, HLTF, PLS1, RAD50, FAS, NPAS2, CHN2, CCNA2, LMO4, FBXL6, SPAG7, HNRNPD, FPR2, RPAP1, CASKIN2, EPAS1, DCTD, STK10, CGGBP1, ATP6V0E1, NFIB, DUSP22, ADA,
ARHGAP22, ZYX, ADAR, GOLGA1, USP14, ACTL6B, EPS15, DLGAP4, EHD4, CREB1, CCR9, EP300

Down-regulated or lower (115):
AASDHPPT, ABHD6, ACOX1, ACTB, ACTR5, ADAM5, ADCY1, ADGRA2, ADGRE3, AGPAT5, ALAD, ALOX12, AMD1, AMH, ANKRD12, ANKRD36BP2, ANXA3, ANXA5, ANXA7, APC2, ARHGDIB, ARL1, ARMH3, ASGR1, ASTN1,
ATAD3A, ATP5MJ, ATP6V1D, ATXN2, B3GAT3, BCAR3, BCL2, BCL6, BOP1, C8orf44, CACNG2, CBX8, CCDC85B, CD79B, CDC14A, CDC16, CDHR5, CES3, CHD9, CMKLR1, CNOT4, COA1, COLGALT2, COMMD4, CPSF7,
CXCL1, CYP1A1, CYP2C9, DAXX, DBN1, DCAF8, DCAKD, DDX28, DEGS1, DHX34, DIPK2B, DUSP3, DUSP4, EHBP1, EIF4EBP1, EPHA3, EVX1, FBXL18, FBXL2, FERMT2, FLJ11292, FOLH1, FTCD, FUBP1, FXYD3,
GABRG2, GK, GLOD4, GNB3, GPATCH3, GUCY1A2, H2BC5, IKBKE, JMJD6, JPT2, KCND3, KHDC4, KIF14, KRT4, LAGE3, LSR, ME2, MRM2, MYL9, OR7E19P, OSBPL1A, PDE4DIP, PPP1R13B, PTPRD, RBL2,
RETSAT, RFX5, SACK1E, SATB1, SLF2, STAT5B, TGFBR2, TIMM17B, TSPAN3, TUBB6, UBE2L6, UBE3C, UFM1, ZC2HC1C, ZNF468
